Organism: Homo sapiens
Source: KnockTF
Method: differential expression after knockdown or knockout of a transcription factor or cofactor; direction is not given

Most changed genes, in the source's order (500):
TEX14, ADAMTS16, COL21A1, TMEM17, TMEM212, RAB6B, BACE2, UGT1A3, HES2, AQP3, SPINK1, GRIP1, EPHB1, PODNL1, ACAP1, DKK2, PLSCR5, MUC5B, TNFSF15, COL5A1, SLC1A7, EPB41L3, CPM, INA, STUM,
P4HTM, CYP2E1, KEL, CTSE, ITGAM, TRH, SYT13, NCAM2, XKR9, ADAMTS14, CYP17A1, PDE6C, ABCG1, GPR162, CER1, SERPINA9, KCNAB3, HDAC9, BNIPL, CHRDL2, TMCC2, SLC1A3, PRDM8, SOX2, RASSF2,
B3GNT4, TBX1, SPN, AUTS2, B3GNT7, PMEPA1, AHNAK2, PATL2, KCTD19, WIPF1, PDZRN3, HMGCS2, LRRN4, SYCE1L, ATP2C2, TFEC, TSPO2, GFAP, GOLGA6A, OLFML2B, WNT10B, PXT1, NCKAP5, KLHDC7B, CAGE1,
PLSCR4, LOC100289361, ADD2, ENTPD1, CXCR4, KLF2, CAVIN1, H1-6, FAM78B, EIF4EBP3, PLA2G2A, MGAT5B, SBK1, RND3, WIPF3, ABCA12, TXLNB, PPP1R3B, GAS6, PNMA2, NGFR, H2BC18, LINC01816, C14orf39, EDARADD,
CGB7, TNFSF14, EFR3B, KLHL4, VANGL2, CARD16, COL9A1, RFTN1, ADAM8, CABP1, SLC6A20, VXN, WFIKKN2, PHOSPHO1, LYPD6, MCC, IHH, MEP1A, KCNH2, OBP2A, UPP2, ATP6V0A4, SLIT2, FGF19, KLK6,
TXNDC2, ELMO1, VILL, FAM47E, PTK6, FHOD3, HABP2, CNTD1, CXCR2, FPR3, DACT3, PGBD3, AKR1C4, KLHDC1, ARHGAP30, SFRP4, FBXL16, ALPK2, RIPOR2, RASSF5, PURG, COL1A1, SLC4A8, GOLM1, CCND2,
RHOH, ADAM28, LRGUK, RRAD, FOXN4, RNASEL, ADORA1, UCA1, KIF1A, APOLD1, KRT12, RYR1, PPP1R1A, IL17B, TAC3, CSMD3, HOXD1, DUOX2, TNFRSF1B, TRPM5, AMH, ZNF474, FUT1, SLCO3A1, DOCK8-AS1,
SLC6A17, ARC, IGFL4, SLC26A9, PPP1R3F, PRSS35, FNTB, H2AC14, ADAMTS9, GNAO1, ALDH3A1, SEMA4A, ZNF423, FGD5, RNASE2, ZNF648, CARD11, LOC100133920, KPNA7, IL2RG, GLI1, ANKRD55, FGG, RGPD1, SIDT1,
PRR7, PRKAR2B, DNAH5, PTPRE, NAV1, DAAM2, NPHS1, RNF212, FGA, CALB2, SYCE2, SLC16A2, RTN4R, GRAMD1C, GABBR1, UGT2B15, ITGBL1, NKAIN1, HOXA11, NECAB2, ACTL8, BOC, DENND2D, SYNPO2, CLUL1,
MIP, PPP1R1C, RPLP0P2, NRGN, PLIN1, CD52, LOC100132215, SHROOM4, FAM169BP, ICA1, TTLL6, CTSZ, PCYT1B, CTNNA2, KCNH4, CELF4, JHY, EYA4, FLRT1, KCNH3, ADCY10, FGD2, ABCA6, PGM5, GNA14,
JCAD, CMKLR1, PNPLA1, NUDT14, CLCNKA, PCDHGC5, C1orf105, PTMA, CD207, KLF4, ANGPT2, JAKMIP2, RTN1, SOCS2, CLEC10A, SLC16A5, SOCS3, CDC42EP3, ABHD12B, ADAMTSL3, NT5E, TSPAN5, IFITM1, NOS2, EREG,
LHFPL5, OLFML2A, CDHR5, LOC653712, AATF, ALOX5, SLC34A1, FSIP1, GIPC3, LAMB3, RCAN2, FAM110A, C15orf62, ATP6V0E2, ARL4C, FGFRL1, SLC12A3, CAPN9, SAMD14, CCDC74B, GSTT2, MYBPH, TUBA4B, PTGS1, TYRP1,
COL12A1, CEP15, GSTM5, CHAD, ALLC, BMP6, CPAMD8, SLC38A8, GRAMD2A, CALHM1, ELAVL3, MMP1, DNAH10, TNF, PCDHA11, MZB1, LAMA2, SLC25A35, PIWIL2, STAB1, PRPH2, TMOD2, SLC16A12, ALPL, APH1B,
OLAH, ADRA1D, CYP3A43, GNAT2, ARL14, H3C3, MYH7B, ZFHX4, PRDM16, GDF9, PPP1R14D, TMEM40, SYNGR1, GPR153, MMP20, DPYSL4, HRC, HCN2, BMP7, IL4I1, ITGB8, FLNC, ADCY3, SERPINA12, TPPP,
HSPB7, CCDC87, NKAIN2, SLC4A5, BCO2, RAB37, FAM99B, MPP1, TMED7-TICAM2, NCS1, DNAH1, TECTA, NAV2, RNF186, PRICKLE2, ITGA5, ENHO, P2RY6, CDC20, CYP8B1, GMDS, PRKD1, FHAD1, MYL7, MAMLD1,
CENPF, H2BC7, GATA3, CSRP2, CRYAA, SCIN, COL11A1, VSIG1, RND2, SCN7A, IRF4, SLC24A4, DMRTA2, ADAMTS3, ACTG2, TMEM200A, RIC3, SLC47A2, SEPTIN5, OR2F1, PRSS23, H1-2, RAMP1, LY96, MMP23B,
CALY, EMX1, RIPPLY1, SPAG8, SKA3, SLC25A48, CYP39A1, ASB16, VWA5A, ALDH1A2, BHLHE41, CDR2L, SMPDL3B, CLEC4A, SPAG5, LOXL1, PIF1, FUT3, SULT2B1, LRRK1, FPGT-TNNI3K, MPZ, AQP6, EEF1A2, CDH16,
H1-4, CBFA2T3, HBQ1, CDK14, PPP2R3A, DHRS7, RXFP4, CTSO, CDCA8, FBLN5, NOX3, VDR, PRRX1, KLHL29, BMP2, KIRREL2, MAP7, CALHM2, SH3GL1, CD200R1, ZC3H11D, RAPSN, CHI3L1, AURKC, DLGAP5,
LCN2, CDH24, MCHR1, CREB5, ARMH1, ZNF114, KRT7, HBEGF, SIGLEC14, PTAFR, ABCA9, DDN, SAP25, ERO1B, CENPA, STMN3, FMO4, KIF14, ANXA3, WNT11, SYTL2, FYB1, SYNGR4, SSPOP, F10,
BUB1, SPEF1, CXXC4, GNAL, RIN3, MLST8, KLRC2, AEBP1, MKI67, NCAPH, TLR4, IL1R2, CXADR, EPPK1, CARMIL3, KIF2C, LCK, ATF3, CCNA2, ACSM2A, GPR137B, ARHGAP11A, SH2B2, MT1A, GPC2

Perturbed factor: SNRNP70 (DataSet_02_126)
